Organism: Homo sapiens
Source: Enrichr library LINCS L1000 Chem Pert
Set type: genes differentially expressed after treatment with a drug or compound
Resource: https://clue.io/

Up-regulated or higher (52):
BSPRY, PLPP1, PHGDH, MBNL1, GAPDH, ADRA1A, ESS2, ZNF586, VAMP4, FNBP1, RABGAP1L, DBH, PRCP, CCDC59, NPBWR2, ZW10, HSP90B1, FABP5, UBQLN2, PTMA, ASRGL1, IL16, CAPN11, CDH3, ITGB5,
CDHR1, NREP, ATP6V0A1, FGFR4, CREBBP, HSPH1, ANKRD12, PMP22, HACL2, APEH, ERLIN1, MIS18A, ITGA5, ITGA6, C11orf71, TOMM70, AMDHD2, FAM234B, HMGA2, PTK2B, CDKN2B, EPS8, HNF4G, EML3, ATP1B2,
CLCN7, DICER1

Down-regulated or lower (93):
ADAM23, EHMT1, CRADD, ALOXE3, ZNHIT2, ATP6V0A2, CHCHD7, KDSR, DPT, ACOX1, ABHD5, FLJ42627, ZSCAN2, COL18A1, LSR, KBTBD11, CLCNKB, CCT8L2, PMS2P3, DPYD, ZSCAN18, AVIL, RUVBL1, EGFR, CAPN9,
TJP1, EYA2, SPP1, FDFT1, FAM184A, DHRS2, ZSCAN5A, BET1, COLGALT2, CHRNG, CD33, ZNF783, SPAG7, ZNHIT6, IER3, BTBD3, ABCC8, DNAH3, ERG28, ELK4, CD3E, TP53BP1, DAXX, CASP2, AP3S2,
RHPN1-AS1, CNTLN, ARHGAP33, CHD3, ADAR, LINC01565, ITGA8, DCUN1D4, CCDC40, PTK2B, ZSWIM1, ARIH1, EPHX2, DRD1, CASP1, NQO2, ABCC6, SNX13, GATA1, FMO2, FUBP1, ATP6V1D, HLA-DMA, COPE, ESRRA,
RAD9A, APOOL, APC2, CAST, HBS1L, CNTNAP1, DSP, CCDC81, GUCY1B1, NALF2, HFE, COMT, ALDH6A1, ATXN2L, DCPS, HBB, IFT122, DSCR4

Gene set: CPC006 SNGM 6H-b675700.cdx-0.04
